LIFR
Homo sapiens, Harmonizome dataset CM4AI KOLF21J CRISPRi Gene Perturbation Atlas

leukemia inhibitory factor receptor alpha. This gene encodes a protein that belongs to the type I cytokine receptor family. This protein combines with a high-affinity converter subunit, gp130, to form a receptor complex that mediates the action of the leukemia inhibitory factor, a polyfunctional cytokine that is involved in cellular differentiation, proliferation and survival in the adult and the embryo. Mutations in this gene cause Schwartz-Jampel syndrome type 2, a disease belonging to the group of the bent-bone dysplasias. A translocation that involves the promoter of this gene, t(5;8)(p13;q12) with the pleiomorphic adenoma gene 1, is associated with salivary gland pleiomorphic adenoma, a common type of benign epithelial tumor of the salivary gland. Multiple splice variants encoding the same protein have been found for this gene. [provided by RefSeq, Jul 2008] (NCBI Entrez Gene Database, 3977)

Set type: gene perturbation
Association: gene-gene perturbation associations by differential expression of gene A following perturbation of gene B
Measurement: gene expression by RNA-seq

Increased expression (216):
TMPRSS11A TBR1 SIGLEC1 SIGLEC7 XCL2 ASB17 ASB12 TLX3 UBE2U ZNF560 CLEC19A MUC6 SLC6A18 CLEC12A CHRND SDR9C7 GNLY ANKRD22 FGL1 DNASE1L3 CXCL2 TRPV5 MRC1 CPLX4 AIPL1
ACY3 THEMIS KRTAP5-7 FOLH1 RNASE9 LGALS2 BFSP2 HLA-DRB5 GADL1 C3orf22 IQCF3 LCN12 CLEC5A RIMBP3C WNT8B KRT72 HRG LOC124900192 AVPR1A VN1R1 OR6F1 GTF2I TMPRSS4 ADRB1 OR52E5
GPR37L1 GBP3 CCN5 CALHM5 LRTM3 CATSPERH SPMIP1 SPATA31H1 MDFIC2 CTXND1 LHFPL7 SPDYE9 ZNF705B ZNF705D LRIT1 OLAH DAO TEX101 CCDC17 RHOXF2 CDX2 PCDHA3 TPTE GZMM SLAMF8
FAM228A HTR3B MS4A5 DYNAP FGFBP2 UTS2 GJD2 FAM186A GJA3 CFP WNT7A DRD5 ALDH3B1 CD52 NLRP14 NIPAL4 F2RL3 GOLGA6B PRM2 CNKSR1 HSPA1L CYP2C18 AQP4 C11orf91 HSD17B13
POF1B C18orf63 VWA3A IL40 CHI3L2 OGFR SLC18A1 SLC17A3 SYT5 DRC1 NPY2R CXorf58 TMEM31 NT5DC4 ANKRD53 TH BSPH1 HLA-DQA2 PRPH ASTL THBD SLC22A24 CT55 KRTAP5-10 WFDC10A
C1RL SPINK4 CLEC2B GLT6D1 IRX5 FUT3 GPRC5A APOL3 CHRM4 SP100 BMX XCR1 ENDOU LRRC46 HS3ST6 PSD2 PCDHGB5 WNK1 GLIPR1L2 CPNE5 TRIM15 FBXL13 LKAAEAR1 PIGH ALDH3A2
DUSP10 EIF3J TUBD1 GNL2 QTGAL C16orf86 FERMT3 ADAMTSL1 C22orf15 FOXRED2 SLC66A1 TMEM223 RTKN RTL10 KLC4 CCNL1 RETREG2 DAW1 KLHL34 IGFL3 ICA1 PTX3 SMIM38 FAM156A FRAT2
SPMIP10 FOXO6 PYY PIGO LGALS7B FOXA2 MGST2 KDM4A ZNF615 RAB5IF DOHH CNTN4 WSB1 AZIN1 CHCT1 RPTOR NPPC STK11IP SLC6A1 C1QL2 SSTR1 YIPF4 SP6 ARL8B HCST
RNF166 CDRT4 DNAJC28 RELB STARD3NL RHOB CTSH CD151 GAS2L3 MYNN ASAH2B GLS ZDHHC11 MCCC1 ESRRG DCC

Decreased expression (121):
MID2, TMEM26, GNG8, DCAF12L1, ECE2, NPPA, TMEM132E, ARHGAP20, SLC22A16, TMEM233, IZUMO3, EXO5, ALDH8A1, FGF4, MFAP4, XCL1, PKP1, ABCF3, DUSP15, ADTRP, FAM216B, RABGGTA, DOK7, FBXO21, HPCA,
LIFR, YIPF7, LPA, KY, PTH1R, PLA2G2A, CRYZL2P-SEC16B, DRC5, KCTD21, TIGD3, ATP2B3, IL21R, TDRD6, PCDHGC3, COX8C, CCDC117, GPHA2, EFEMP2, CSF1, EFL1, ALDH1L1, MAPK6, RAP1GDS1, PCDHA4, SLC2A13,
NACAD, RND3, ZNF251, ZHX1, MYRF, NEDD1, ZFHX4, LARP1B, LCAT, CFAP20, ALG2, PSORS1C2, DNAH2, SUSD6, DENND2B, KLHL17, AMIGO1, LCTL, LCMT2, LIN28A, RMI2, POLG, TP53I3, CLIC2, CCDC85C,
IVD, PANK1, CAMK2G, DUS3L, ODAD3, UPK1B, HORMAD2, TMEM38B, KISS1R, ANO5, PHLDB3, HSPB8, ATP5F1A, COL17A1, GRIA1, RGS14, UCP3, AKR1D1, PCP4L1, FAM163A, PDE1B, FOXN2, TTC19, CHAF1A, METTL25B,
NXN, CCN1, ELOA, PPP2R5C, MRPL19, NDUFV2, CD164, SLC38A12, TP73, MMP19, XNDC1N, RAD51AP1, SLC34A2, TMBIM6, PGAP3, PARG, HERC2, DPYSL3, CIAO1, WWTR1, MFSD6
